# BD-66-QO48_0.1uM

Organism: Homo sapiens
Source: Harmonizome dataset NIBR DRUG-seq U2OS MoA Box Gene Expression Profiles
Set type: drug perturbation
Association: gene-drug perturbation associations by differential expression of gene following drug perturbation
Measurement: gene expression by RNA-seq

Dose=0.1uM, 2-[[1-Cyclopentyl-5-[1-(Oxetan-3-Yl)piperidin-4-Yl]pyrazol-3-Yl]amino]pyridine-4-Carbonitrile, DLK Inhibitor targeting MAP3K12 (Novartis, 91936970)

Increased expression (21):
APRT, RPLP2, REEP6, TIMM17B, COX8A, C19orf33, RPS19, PHPT1, GALK1, RPS11, MRPL34, LOC112694756, RPLP1, RPL18, CCNI, UQCRC1, PPDPF, RPL18A, YIF1B, RPL35, MPG

Decreased expression (5):
INAFM2, CDKN2C, C1QBP, RNF11, SC5D

Link: https://pubchem.ncbi.nlm.nih.gov/compound/91936970
